Organism: Homo sapiens
Source: Enrichr library LINCS L1000 Chem Pert
Set type: genes differentially expressed after treatment with a drug or compound
Resource: https://clue.io/

Up-regulated or higher (19):
- AKAP8L (A-kinase anchoring protein 8 like)
- ALG12 (ALG12 alpha-1,6-mannosyltransferase)
- ANK1 (ankyrin 1)
- AP2S1 (adaptor related protein complex 2 subunit sigma 1)
- ARL6IP4 (ARF like GTPase 6 interacting protein 4)
- CD7 (CD7 molecule)
- DTL (denticleless E3 ubiquitin protein ligase adapter)
- FOXC2 (forkhead box C2)
- HSPH1 (heat shock protein family H (Hsp110) member 1)
- IGHM (immunoglobulin heavy constant mu)
- MELK (maternal embryonic leucine zipper kinase)
- NR0B1 (nuclear receptor subfamily 0 group B member 1)
- NR0B2 (nuclear receptor subfamily 0 group B member 2)
- PTK2B (protein tyrosine kinase 2 beta)
- RASGRP2 (RAS guanyl releasing protein 2)
- SYNGR3 (synaptogyrin 3)
- TJAP1 (tight junction associated protein 1)
- UBE2C (ubiquitin conjugating enzyme E2 C)
- ZNF586 (zinc finger protein 586)

Down-regulated or lower (18):
NQO2, ADH5, CDC14B, CD27, EBP, CARMIL1, NRXN2, CHN2, COX7C, ASF1B, ATP2C1, AOX1, ARF6, ATP6V0C, CYP3A43, DSN1, FOXM1, NPRL2

Gene list: CPC006 A375 6H-l-sulforophane-10.0
